Gene list: CPC008 HEPG2 6H-BRD-K77681376-10.0
Species: Homo sapiens
Database: Enrichr library LINCS L1000 Chem Pert
Set type: genes differentially expressed after treatment with a drug or compound
Resource: https://clue.io/

Up-regulated or higher (69):
- AAK1 (AP2 associated kinase 1)
- ACSBG1 (acyl-CoA synthetase bubblegum family member 1)
- AFF1 (ALF transcription elongation factor 1)
- AGRN (agrin)
- AHCYL2 (adenosylhomocysteinase like 2)
- ALG8 (ALG8 alpha-1,3-glucosyltransferase)
- ALMS1 (ALMS1 centrosome and basal body associated protein)
- ARHGAP19 (Rho GTPase activating protein 19)
- ARHGAP22 (Rho GTPase activating protein 22)
- BBIP1 (BBSome interacting protein 1)
- C11orf71 (chromosome 11 open reading frame 71)
- CARMIL1 (capping protein regulator and myosin 1 linker 1)
- CCDC59 (coiled-coil domain containing 59)
- CCND2 (cyclin D2)
- CDK10 (cyclin dependent kinase 10)
- CLCNKB (chloride voltage-gated channel Kb)
- COCH (cochlin)
- CPSF7 (cleavage and polyadenylation specific factor 7)
- DNASE2 (deoxyribonuclease 2, lysosomal)
- DPT (dermatopontin)
- ECEL1 (endothelin converting enzyme like 1)
- EPS15 (epidermal growth factor receptor pathway substrate 15)
- FGF14 (fibroblast growth factor 14)
- FGFR3 (fibroblast growth factor receptor 3)
- GTF2E2 (general transcription factor IIE subunit 2)
- GZMK (granzyme K)
- HTR3A (5-hydroxytryptamine receptor 3A)
- IER3IP1 (immediate early response 3 interacting protein 1)
- IL22RA1 (interleukin 22 receptor subunit alpha 1)
- IL6ST (interleukin 6 cytokine family signal transducer)
- ITGA8 (integrin subunit alpha 8)
- ITGB4 (integrin subunit beta 4)
- KCND3 (potassium voltage-gated channel subfamily D member 3)
- KCNQ2 (potassium voltage-gated channel subfamily Q member 2)
- LHCGR (luteinizing hormone/choriogonadotropin receptor)
- LIG3 (DNA ligase 3)
- MAPKBP1 (mitogen-activated protein kinase binding protein 1)
- NABP2 (nucleic acid binding protein 2)
- NEU2 (neuraminidase 2)
- NPAS1 (neuronal PAS domain protein 1)
- NPAS2 (neuronal PAS domain protein 2)
- NPHP4 (nephrocystin 4)
- NRF1 (nuclear respiratory factor 1)
- NRSN2 (neurensin 2)
- NRTN (neurturin)
- P2RY2 (purinergic receptor P2Y2)
- PDE4DIP (phosphodiesterase 4D interacting protein)
- PPFIBP2 (PPFIB scaffold protein 2)
- PPIA (peptidylprolyl isomerase A)
- PPP1R7 (protein phosphatase 1 regulatory subunit 7)
- PRCP (prolylcarboxypeptidase)
- PRPF18 (pre-mRNA processing factor 18)
- PRR16 (proline rich 16)
- PTPRF (protein tyrosine phosphatase receptor type F)
- REX1BD (required for excision 1-B domain containing)
- SHTN1 (shootin 1)
- SMARCA4 (SWI/SNF related BAF chromatin remodeling complex subunit ATPase 4)
- TAF1A (TATA-box binding protein associated factor, RNA polymerase I subunit A)
- TGFB2 (transforming growth factor beta 2)
- TRPM3 (transient receptor potential cation channel subfamily M member 3)
- UTP14A (UTP14A small subunit processome component)
- WFDC8 (WAP four-disulfide core domain 8)
- XK (X-linked Kx blood group antigen, Kell and VPS13A binding protein)
- ZBTB24 (zinc finger and BTB domain containing 24)
- ZNF512B (zinc finger protein 512B)
- ZNF821 (zinc finger protein 821)
- ZNF862 (zinc finger protein 862)
- ZNHIT1 (zinc finger HIT-type containing 1)
- ZRSR2 (zinc finger CCCH-type, RNA binding motif and serine/arginine rich 2)

Down-regulated or lower (153):
SPN, CTRL, PPIC, CCDC93, RFX1, ABCD2, CYRIA, BNC2, SIKE1, CYLD, SYP, CALU, PAX8, SLC22A1, JPT2, EIF2B1, CPSF1, BTG3, NRG1, SH3BP5, GUCA1A, ADAMTS2, SLC38A6, ATXN7L1, RNH1,
ACAP1, ATP2C1, BMP15, CLPTM1, EXOC3, ATP6AP2, COQ8A, FAM13A, CBR3, PSMD2, C5, CNIH1, CHD9, GBX2, KAT6A, EED, EVL, HIF1AN, WASHC5, STAT5B, CHI3L1, RHOV, CHIC2, RPN1, JADE2,
TMCO1, CASP3, HROB, CSTF2T, AGRP, ANKRD10, CRIM1, BLTP2, MNAT1, LIPA, BSPRY, GFER, CSF3, HBS1L, FTCD, FFAR3, ABCF1, ANXA5, DAXX, AHSP, ABCA1, COPS7A, CDH1, SSTR3, DNALI1,
FNBP1, FDFT1, NNT, STAT3, CHTOP, DEPDC5, FCAR, ANKRA2, TIMP2, DDIT4, DNAJA3, LINC00597, FKBPL, JMJD6, LDLRAD4, BMAL2, SGCB, CYP7B1, ANGPTL2, BASP1, PTK2B, AUH, PLXNA1, ZNF586, AKAP13,
CCNT2, CCND3, B4GALT1, NPEPL1, ARHGAP25, DMAC2L, EGFR, ABLIM1, ICAM3, TMEM109, GFRA2, ARHGAP32, KIF14, DLG3, ENTREP3, CCN2, NOP16, ABCG1, DNM1, KLHL21, DCLK2, FOXA2, GRIK1, PYCR1, ARG2,
KHDC4, CACNB1, ESR1, PPP1R14B, DAP, KLF9, CROCC, EML3, GRAMD1C, CTNND1, DR1, GNAS, USP14, PLEKHH3, CTSD, AUP1, TSR3, GPATCH2, GJB1, FLNB, HOXD10, CYP27B1, URI1, ADAMTSL3, RFPL2,
GABRB2, ERC2, VAPB
